# BRD-K03035008

Organism: Homo sapiens
Source: Harmonizome dataset LINCS L1000 CMAP Chemical Perturbation Consensus Signatures
Set type: small molecule perturbation
Association: gene-small molecule associations by differential expression of gene following small molecule perturbation
Measurement: gene expression by L1000 assay

Increased expression (274):
LAGE3, SERTAD3, PLEKHF1, IL4, VGLL3, SPANXD, EFEMP1, PARD6B, CYB5R1, DNASE1L1, ADAMTS8, LCN1, ROBO1, GABRG3, PRKAA1, NHP2, HOXC13, MCUR1, HSDL2, MYH2, CCDC6, EPHA7, RPL3L, SOCS7, FBXO22,
DYNC1LI1, LIFR, LEPR, AIMP2, UROS, ANTXR1, TRDN, ZNF79, KRT4, HOXA1, BCL7B, NUP88, IL2, PRDX4, TFPT, ULBP1, OXT, TRAK2, ANO10, MYLK3, C4BPB, NABP1, HEXB, ZPR1, C22orf31,
CYP1A1, HLA-DMA, WDR41, MARCHF6, MYH1, KAZALD1, IL3, DKK1, DSE, GGPS1, FGF18, HBQ1, DCPS, PTGES, AKR1C2, PRRX2, STK3, PDE7B, CLU, CFH, YOD1, DIMT1, LAPTM4B, ASCC3, DLX6,
CKS2, QSER1, CYP1B1, VBP1, ACVR1, ARHGAP28, CD226, GNGT1, SMPX, NDUFA8, OTUD7B, MPIG6B, GABRP, SPAG6, CDKL2, ANKRD40, VAMP5, NDUFS6, NAPG, FZD10, HTR1B, H2BC15, BCAS3, SYNPO2L, SLC35F5,
KCNK15, ACTN3, UGCG, FGF21, MB, APOC3, RRAS, CBR3, MAL, NXT1, SIX1, SGCD, HTRA2, CDK16, GSTM5, CTAG2, DKK4, POU3F3, ATP2A1, FRG1, SIX2, WIF1, ADH5, PAK1IP1, PCOLCE,
TNNT3, FBLN5, UBL4A, ANKRD36BP2, MTHFR, TNP1, UBE2D4, H2BC11, TRAT1, ADAMTS2, RNF32, P3H4, ELF3, PPIH, MYF6, HOXD12, IL27RA, SH3BGR, RNF5, MED13L, RHOBTB1, SNRNP27, ABCC4, SRD5A3, TWIST1,
UGGT1, NYNRIN, RSAD1, GP2, ECH1, SOCS3, APOO, AGBL5, SCN5A, MED4, MYL2, FGD1, VCX2, NPM3, FEZ2, HLA-DRB6, GNA15, PRKG2, POU3F4, IFI35, MTMR1, ONECUT2, VEGFD, SPX, DCUN1D4,
CYTL1, MYOZ1, TSSK1B, POP4, DCN, SMARCAL1, IL6ST, PRDM16, SAC3D1, PAAF1, BABAM2, SOX15, BMI1, AGMAT, ABCB11, CSRP3, CDC14A, TGM3, MATN3, LGALS14, MPPE1, THYN1, FKBP1B, RLN1, CACNA1S,
MRPL24, CASP8, DPP4, TNFRSF1B, MSMB, ARPC4, NUP160, WFDC2, MYH6, FGF20, DPM2, BRDT, EFHC1, C8orf33, PRB3, IRX5, GBX2, ADRB2, NUP155, CCNE1, RASSF8, GLB1, STON1, PDCD2, CUEDC2,
TLL2, GATA1, ATRAID, MGAT5, GNPDA1, LRRC20, COMMD9, IL18R1, H2AC14, DDX6, PTTG3P, PNPO, HS3ST1, ASIP, GEMIN7, CTNS, VPS41, LDHA, NPPC, GABRA3, TAX1BP3, NFU1, NCBP2, PRR4, CDC73,
STAT4, PYGO1, OLFML3, PAQR3, RNF141, PKD1L1-AS1, SNX6, OXCT1, NEU2, WNT11, NPHS1, GAD1, EMILIN2, SLC15A2, TIMCC, OBP2A, FOXA2, BAG4, FBXO40, DCBLD2, EEF1AKMT2, ENDOG, GNAT1, RPP30

Decreased expression (289):
GSTZ1, HAO2, MSRA, ARHGAP44, KCNN2, RHOT2, DENND2D, KRTAP5-8, GLS2, DENND4C, KDM4B, TMEM63A, PLSCR4, WHR1, POLG, IFFO1, A2M, CCND1, MICAL3, RNF186, ZNF507, EPHB4, ZNF74, CYP21A2, CD28,
XKR8, DCAF7, TRPV6, NSUN5P1, FEM1B, CADPS2, TCF20, UBXN7, NAT2, PRMT2, DHDDS, IL17RA, GGA1, KCNA4, MC5R, TAS2R1, TNRC6B, ARVCF, PROZ, ADAP1, AGPAT5, CEBPD, AK4, RHPN1-AS1, SATB1,
VAMP1, CENPBD2P, ZNF146, MYH9, PRUNE2, TRIM66, MOGAT2, ZNF107, SEC62, INSR, DOCK3, DEPDC5, SH3BGRL, SHFL, AKR1A1, LONP2, CRHR1, CXADR, SLC30A3, SLC12A3, NXPE4, GPHN, CEP43, ENGASE, AP3D1,
KCNN3, NETO2, HDHD5, GPBP1L1, RNF128, SFI1, RAD54L2, LRRN2, ACSM5, GFOD2, PILRB, TK1, CORO7, ZNF426, TAAR2, MED1, GABBR1, PRKAR2A, PUM1, GSE1, VAV3, AKAP9, SIGLEC1, SYNE2, KHK,
MEGF8, NR1I2, SLC2A11, RBM41, RPL39, USP29, GSPT2, SCAMP5, ADGRA3, TLK2, EIF4H, ARID5A, GABRD, E2F4, DPP6, ZNF573, WHRN, CCDC71, RNH1, YEATS2, RAB11FIP3, MED15, MAPK10, MUC2, CLCA1,
NF1, TMEM151B, PIEZO1, SLC8B1, SLC8A2, ELAVL4, OPHN1, ZC3H7B, ZNF430, TCF7, BAIAP3, MTMR9, CROCCP2, PTPRB, POLR1HASP, PTK2B, PADI2, GREM1, ANGPTL4, CLPX, TSHB, ACOT11, ZNF85, SLC4A4, DMXL2,
CWC25, ZER1, BFAR, ACTR3B, ARHGEF16, TUT4, GMEB1, CTDP1, DCSTAMP, LUC7L, ARHGAP32, PDE3B, MYO9A, CHTOP, USB1, WASF3, ATP2B2, ZNF500, TLN2, LZTR1, CYP11B1, MAPRE2, MORF4L2, NOTCH4, TELO2,
TUFM, CSPG5, NRXN3, AKTIP, TASOR2, NOX1, ZKSCAN1, SIRT6, NR1H4, FASTK, FKBP15, RNF130, NUMA1, LSM14B, ACVR2B-AS1, NSUN5, USP13, SNTB2, UGT2B17, SLC3A1, PLCL2, KBTBD11, NUDT11, ANGEL1, PLCH1,
BHMT, ADORA2B, KCNB1, PLCL1, SLC15A3, LAIR1, LONP1, RASA2, VPS9D1, KIAA0319L, PLD1, TEX2, RNASEL, BBOX1, RPP14, CACNB2, FLT1, ACIN1, DLG3, C2orf68, THSD7A, SLC25A5, SYPL1, THUMPD1, CDK10,
KIR3DL1, PNPLA2, ABLIM1, GSTM4, EIF3D, RBFOX2, KRI1, RFPL3, PPP1R9A, CYP4F3, MRPL4, SREK1IP1, TACR2, ERCC4, GGA2, LRIG2, ZNF227, CPEB1, RANGAP1, TRAPPC14, ZNF671, PAXBP1, EIF6, LIMK2, ANKRD11,
AFF2, PCBP2, CNTNAP1, CFL1, MAGEF1, CACNA1D, SYNJ2BP, JOSD1, TYW1, MAP2K1, RUFY3, ZNF302, NUMB, ACOX2, SMTN, LGMN, PTPRO, TMEM147-AS1, PRRG4, ORAI2, USH1C, DCLK2, CDH4, FANCI, UBE3C,
GINS3, NUFIP1, DNMT1, CYRIA, NASP, CES3, CAMK2G, LILRB4, CA9, CDX1, ITPR1, FRYL, TTYH1, EFCAB14
